Set: RASA2
Organism: Homo sapiens
Source: Harmonizome dataset CM4AI KOLF21J CRISPRi Gene Perturbation Atlas
Set type: gene perturbation
Association: gene-gene perturbation associations by differential expression of gene A following perturbation of gene B
Measurement: gene expression by RNA-seq
RAS p21 protein activator 2. The protein encoded by this gene is member of the GAP1 family of GTPase-activating proteins. The gene product stimulates the GTPase activity of normal RAS p21 but not its oncogenic counterpart. Acting as a suppressor of RAS function, the protein enhances the weak intrinsic GTPase activity of RAS proteins resulting in the inactive GDP-bound form of RAS, thereby allowing control of cellular proliferation and differentiation. Alternative splicing results in multiple transcript variants. [provided by RefSeq, Dec 2014] (NCBI Entrez Gene Database, 5922)

Increased expression (244):
CFHR5, SLC25A45, CXorf65, GJB2, DSG3, SLC22A13, SIGLEC7, GDNF, SLC30A4, SLC23A3, GFI1, TCHH, TMEM151A, MYT1L, DNAJC5B, CARD16, ROBO4, ADGRE3, ENTHD1, KLRK1, PPBP, GFRA4, FOXA2, C11orf87, BIRC3,
TNS4, PNLDC1, SPAG6, SPAG8, ISLR2, DBH, ICAM5, NLRP3, NLRP6, STOML3, PADI1, GAD2, TPPP, CD68, CRIP1, SOWAHB, FOXJ1, PNOC, ATOH1, TSHZ1, ARHGAP36, TMC2, HMX3, IFNK, TSSK4,
TEKTL1, JAML, CFAP119, DEPP1, SQOR, H2BC1, CES4A, PTH1R, PCDHGA9, ST6GALNAC2, VN1R1, SPATA46, PCARE, CIMIP7, LY6S-AS1, MDFIC2, SPAAR, TMEM238L, SERTM2, TMEM225B, DNAAF6, CCNP, ODAPH, ACER1, FIMP1,
CEACAM6, FOXI2, EXOC3L1, PRRT1, MSX1, AMHR2, LGALS7B, TLE6, ZFP28, PTPRH, RHOXF2, LRRC3C, PGA5, SAG, TMEM190, TTR, WNT16, GPR37L1, DYNAP, HNF1A, HNF1B, LRRC73, SHC4, CATSPERH, TMPRSS15,
WNT7A, MR1, TCEA3, SIGLEC11, CT55, EDN2, TPPP3, AMN, ITGB2, CLIC5, NIM1K, NT5C1A, PLA2G4D, ERMN, PRSS38, SLC25A52, ERICH3, KRT3, NACA2, RGSL1, PTPN22, HRCT1, MAMLD1, RGCC, LYL1,
PCDHGA3, FOXE3, P2RY13, SHISA8, CLEC4C, NPBWR1, HLA-DQA1, BTNL8, LCNL1, CTSW, TTC16, PRM1, P2RX1, SERINC4, PRTN3, SLC7A4, TRPM5, PATE2, CXCR4, NUTM2A, GJC2, NPM2, PLGLB2, MAEL, ZBED6,
GOLGA8S, TSKS, ITGA8, TMEM156, PHOX2A, MSLN, PARP15, ABCD2, PHACTR3, LY6G6C, ADAM18, APOL1, GFY, C4BPB, DEFB136, RGS8, GPRC6A, HPGDS, PRR15L, SLC38A8, STMND1, ACKR3, ANKRD62, KLHDC8A, INSL6,
NLRP10, SULT1C4, IGSF9, TCEAL5, GDE1, MPZL2, HSPB2, TOMM20L, GPR26, NME8, CER1, KCNA3, PKD1L1, NPHP3, ZNF20, STYK1, FLI1, TSHZ3, MYADM, MLLT1, ZFAND4, ASMTL, MAP3K13, NEFM, DAPK1,
IFRD1, SEC24C, BPNT2, RIC1, RNF126, MRPL27, COPS8, UBTD2, FAF1, DAAM1, L1CAM, WDR75, ELK3, CACNB2, SNX31, PICK1, CACNA2D4, PTGER4, ZBTB32, RWDD4, APBB1, BACH1, TUBG2, TRIOBP, C2CD4D,
SPTBN4, INTS13, ARSD, PFKP, IMPG2, NIPA2, TSGA10, GLYR1, PGLYRP1, KBTBD3, FASTKD2, IER2, SCO2, DPPA2, FGD5, TMEM70, RTN2, SERINC5, NCKAP5

Decreased expression (104):
AADACL3, DGCR6, ABCB11, KCNS1, WAS, DCAF12L1, PIK3C2G, ADM5, ZNF396, WNK4, FGF9, MYH15, TRIM47, VIT, SVEP1, SIX3, MFAP5, KLF4, SPOCD1, ABI3, MSR1, MISP3, TMPRSS7, VEGFD, LAT,
MCHR1, SYNPO, TTC9B, GPRASP3, CFAP157, ADPRM, ATP2C2, RHNO1, NAIP, CLYBL, SPESP1, SLC5A2, GALNT16, RNF180, ZNF180, EHD3, ESRP2, ZNF17, GLT8D2, PNMA1, AKT3, THAP10, TRIM54, UCKL1, SLC35B4,
CNTRL, FAR2, NAALAD2, POFUT2, CLSTN2, GLI2, STK32B, ATG7, DNMT3B, BEX2, TRIM5, C2orf68, CHMP3, CNPY4, CHCHD1, ELOVL6, ZNF613, TOE1, TRIM21, SOX10, FHL2, LYPLA1, DNAAF8, SENP3, PTPRK,
TSKU, CSNK1D, PCSK1N, AHNAK2, TERB1, MARCHF10, NNT, SLC16A3, MRPL18, CEACAM19, GLRX5, SF3B2, OPA3, ZNF549, ALKBH1, TOX4, UNC5C, RASA2, ATG12, B3GAT3, TRUB1, RPTOR, AP3B2, ADRM1, ZNF565,
GTF3C4, LRCH1, NCOA4, CYCS
